KMT2B
Homo sapiens, Harmonizome dataset LINCS L1000 CMAP CRISPR Knockout Consensus Signatures

lysine (K)-specific methyltransferase 2B. This gene encodes a protein which contains multiple domains including a CXXC zinc finger, three PHD zinc fingers, two FY-rich domains, and a SET (suppressor of variegation, enhancer of zeste, and trithorax) domain. The SET domain is a conserved C-terminal domain that characterizes proteins of the MLL (mixed-lineage leukemia) family. This gene is ubiquitously expressed in adult tissues. It is also amplified in solid tumor cell lines, and may be involved in human cancer. Two alternatively spliced transcript variants encoding distinct isoforms have been reported for this gene, however, the full length nature of the shorter transcript is not known. [provided by RefSeq, Jul 2008] (NCBI Entrez Gene Database, 9757)

Link: https://ncbi.nlm.nih.gov/gene/9757
Set type: gene perturbation
Association: gene-gene associations by differential expression of gene A following perturbation of gene B
Measurement: gene expression by L1000 assay

Increased expression (249):
ARNT2, AMIGO2, JCHAIN, CXCL9, KRT7, POU2AF1, MICAL2, DNAJA3, CD40, ACP5, ID1, SH3BGRL, FUCA1, GPNMB, STK26, TMEM158, CXCL13, SEMA3C, ADAMDEC1, TNS3, CXCL11, ISG15, RNF6, TSPAN4, GZMA,
CCL18, SLC38A1, CXCL10, METRN, COL11A1, OSBPL10, BAD, TPSAB1, CCL5, WASHC4, MMP11, SLC7A7, CYP27B1, SFRP4, C1QB, STAT1, TGM2, CD163, XIC, CNOT4, LUM, PLAAT4, PLA2G4A, MMP7, GREM1,
CLIC2, PALLD, TNFRSF17, EPCAM, NT5E, TCF12, PDE10A, PLA2G7, MMP9, HCRT, CHST15, GNA11, SIDT2, ID3, PDGFRA, SDC1, IFI30, LY96, SNAI2, VAMP8, EXT1, TMEM106B, SLC5A6, BRD4, PLXNB2,
ISLR, ENC1, NUDT9, MARCHF8, SCUBE2, IFIH1, SLC24A3, LDOC1, PLEKHM1, ORC1, ISG20, C1QA, CD52, DRAM1, TENT4A, ELF5, CD79A, SLC6A8, CCL8, HSPH1, C2, ZNF395, ITGA3, MMP1, SLC30A1,
FGFR2, COMP, HS2ST1, KCNN4, GRINA, USP7, COL10A1, TPD52, SOCS1, ITGAV, TAGLN, NAXD, BST2, INHBA, SERINC5, CCDC47, WBP1L, PSMF1, PAX5, PDGFC, SQLE, TUT7, KLF5, STXBP2, IRF9,
EIF2AK3, BCL2L1, AP1M2, GPRC5A, RGS13, GZMK, PLXNA1, ROBO1, MOSPD1, PSAP, ASPN, PFKM, RAB9A, GLS, TBC1D9, TM9SF3, RRM2, ANXA4, AGRN, GALNT3, DYNLT1, IL1R1, CCNA2, PDXK, ACP2,
CTSH, PRPF40A, CDCP1, SPINT2, SLC31A2, IFI6, TAP1, ODC1, GBP1, FAM3C, OLFM4, VPREB3, CHN1, NPL, CYP1B1, PMP22, QPCT, CTSK, SHC1, PTK2B, HMOX1, TFAP2A, CDC42EP3, ACSL3, CCL13,
AKAP11, CD9, GNPTAB, KRT18, TPD52L1, CTSA, EREG, FNDC3B, SNAP23, PARP12, PLAU, CAMKK2, TAX1BP3, TXNDC9, PDE2A, SINHCAF, CYRIA, OSR2, PRKCZ, TRPS1, ROCK2, LRPPRC, TYMP, IGFBP2, MYO5C,
ARL8B, VTCN1, FKBP4, CHST2, ATP2B1, MIOS, INPP5A, FABP6, RESF1, EIF5A, PIEZO1, IFITM1, FOXO1, TMEM132A, SLC7A8, SMPDL3A, SLC35E2B, DCPH1, CLEC10A, CLMN, SLC1A1, CERK, MINPP1, INTS6, PON3,
IFI27, LAMC2, PAPSS1, MSMO1, SLC20A1, ELF4, GOLIM4, SLC39A8, EIF2AK2, LIMK2, SIK3, JADE3, UXT, WIPI2, CDC34, PPP3CA, MAGEA3, CDH3, HLA-DMB, RAPSN, SDC4, ITSN2, KRT8, GALNT1

Decreased expression (249):
ITM2A, CXCL8, PITX3, OPHN1, DEFB1, BEX1, PI3, UCHL1, NRN1, TYRP1, FABP5, SSBP2, TIMM22, SERPINB2, ATP1A2, AKR1B10, SPRR3, AGT, PSMD4, SELL, CHEK2, DKK1, GAP43, SNAP25, TGFBR3,
MEN1, SCD5, MAL, S100A9, ARID4A, OLFM1, RPS4Y1, DOK5, NREP, AKR1C2, CDKN2C, SLC4A4, NTS, FHL1, DDX11, SPINK5, PAK1, PCSK1, S100B, SPRY2, GATM, MAP1A, PSAT1, SLC2A3, GUSBP3,
CDH2, PLP1, ADM, BIN1, AQP3, LOX, S100A7, AGTR1, CEACAM5, ALOX5AP, LY6D, MAB21L2, IMPA2, GPC3, BBOX1, TCTN2, RELN, CLNS1A, CXCL12, NQO2, SPRR1B, AP1S2, PCOLCE2, CXCL14, MAP2K6,
KLF4, TUBB2A, TCN1, CREB3L1, ZIC1, SRC, FMO2, PITX1, EDNRB, LAMP5, SPRR1A, NEFM, ETFB, ATP5PD, RCAN1, MBD1, TUBB2B, IL1RN, PNMA2, HAL, CX3CR1, KRT1, COL6A3, KRT10, NIBAN1,
ASPA, NES, SPRR2B, GNAS, GTF2H2B, NRIP3, FXYD1, PRUNE2, GSTA4, NPR3, SHOX2, ABCA8, CASP2, HOXC6, NAV3, SNCA, LSM5, AFP, SRPX, LGALS13, CTSG, TSPAN7, GAL, TXN, CALML3,
RBBP4, CLIC4, EIF4EBP1, KLK11, JPT2, AKR1C3, HNRNPH1, STAC, BHLHE41, ADH5, FAR2, NQO1, ME2, CIT, STMN2, SMAGP, BHMT, GNAQ, TMEM38B, OLFML3, THBS4, JAKMIP2, CLDN10, FABP7, PELI2,
KRT2, NSG1, PTPRN2, ACAT2, DMD, CCNG1, MSX1, TRPM3, RET, SLC27A2, RGS4, ATP8B1, TREM1, S100A8, IKBKE, MAFF, KDM5D, IER3, POLE2, ELOVL2, RAB6B, MTUS1, TYR, AKR1C1, COLEC12,
OGFOD1, PLIN3, IER3IP1, LCP1, MAP1B, DUSP2, SEPTIN6, RCAN2, TIMP4, JMJD6, GCA, CXCR4, GOT2, MEIS1, KLK6, BAMBI, PRKCQ, LRRN3, ANP32E, CDC42SE1, CTNNB1, GINS2, PAMR1, SELENOW, PTGS2,
ICAM3, MYBPC1, ERAP2, POPDC3, MAPRE2, EMX2, SLC6A1, SLC2A4RG, EYA2, TPM3, ADCY1, STX1A, PCYOX1L, GPR183, SNRPD1, TSPAN8, CD69, FCER1A, NAMPT, FSTL1, ACAA2, LPAR1, ATP10B, DDX21, TMPRSS4,
AAMDC, PRIM2, PMEL, TNC, RHOBTB3, IRX5, SH3GL3, MAOB, RUSC1, SLC35G2, ATP1B2, SRPX2, HOXC10, TFF1, MTARC1, NOLC1, GPM6A, TGFBR2, MFAP4, KRT13, LCP2, ZNF160, DLK1, DCTN4
